Organism: Rattus norvegicus
Source: Enrichr library DrugMatrix
Set type: genes differentially expressed in rat or human cells and tissues after a compound
Resource: https://ntp.niehs.nih.gov/drugmatrix/

Up-regulated or higher (289):
As3mt, Cyp2a2, Lcat, Cyb5a, Txnip, Ssr3, Kcna2, Lsr, Abcb11, Serpind1, Slco2b1, F10, Rpl6, Acsl4, Itih4, Rps20, Cr1l, Lamtor2, Xirp1, Rcl1, Cox7b, Abhd8, Rbm25l1, Slc40a1, Sec11a,
Dpys, Serpina3n, Adhfe1, Clk4, Rps8, Slc38a4, Fmc1, C9, Spcs3, Cideb, Gtf2h5, Pemt, Sod1, Nupr1, Pdia5, Naxe, Park7, Thnsl2, C8b, Fetub, Irak1, Ces1e, Slc3a2, Rpl23, Serp1,
Kdelr2, Cth, Tmed9, HIST1H4B, Erlin1, Hmgn1, Sec11c, Tmed2, Asns, Eif3h, Lamp1, Stt3b, Selenof, Cavin3, Cd3d, Akap4, Cd99l2, Vps25, Gc, S100b, Vdac3, Nipsnap1, Tmem223, Os9, Ccl22,
Arl1, Timm23, Rnf5, Zfand6, Acad8, LOC494529, Serping1, Polr2i, C3, Rrp7a, Tm9sf1, Aldh6a1, Rps10, P4hb, Sdf2l1, Wsb2, Sds, Sec22b, Aspg, Nrbp2, St3gal6, Tnf, Mrps24, Creld2, LOC679725,
Arfgap3, Ubl3, Klkb1, Sub1, Prxl2b, Apcs, Ostf1, Tpt1, Washc3, Rnf181, Churc1, Fth1, Mtx2, Gsap, Guk1, Dpagt1, Cp, Apoa2, Fbxo7, Osbpl9, Pck1, Prelid1, Hsbp1, Tprg1l, Rida,
Vps51, Rai14, Isyna1, Timm13, Dpyd, Pxmp2, Chmp5, Shfl, Atp5f1a, Tusc3, Uso1, Ube2z, Mrpl27, Yrdc, Rapgef4, Yipf5, Tmem205, Ccdc167, Tm9sf2, Ndufb11, Herpud1, Lsm8, Anp32a, Armcx3, RGD1561181,
Uqcrh, Rbis, Selenop, Arl2bp, Cnppd1, Gsta3, Fkbp11, Hp, Bckdhb, Itih3, Pah, Cd302, Sult1a1, Aif1, Use1, Sult1b1, Ctsl, C1galt1c1, Gmppa, Uxt, Dcxr, Atp5f1c, Mrfap1, Tmem248, Asic3,
Kdelr1, Cyp2c22, Macrod1, Sult1e1, Rpl18, Slc2a2, H1f0, Tmem218, Gda, Erlec1, Ubl4a, Fmo5, Cpb2, Mgat2, Eif4a1, Tat, Cks1b, Rbm3, C1h11orf58, Cpn1, Krcc1, Plpp5, Commd5, Vtn, Hspa5,
Hnrnpk, Ssr1, Ufsp2, Hrg, Smim14, Orm1, Amfr, Cdo1, Copz1, Havcr1, Gchfr, Secisbp2l, Rnf130, Ace, Mbl1, Fbxw5, Bet1, Fbp1, Fcgr3a, Acp2, Pon1, Ssr2, Prodh1, Dnajc3, Bud31,
Cfi, Ftcd, Gls2, Cops9, Ndufb5, Rnase4, Nme3, Sdf4, Pbld1, Dpp4, Dnajb9, Tacr1, Cnpy3, Pabir1, Serpina10, Arf4, Txn1, Ufl1, Tmed10, Icam1, Clec4a3, Nudt4, Ssr4, Mat1a, Rps5,
Myd88, Cdh1, Stap2, Mpnd, HSD3B, Alb, Aadac, Sec23b, Pdia3, Rpl32, Apoa5, Lars1, Mtarc2, Tmem176a, Ube2b, Spp2, Glyatl2, Acsm2, Snrpel1, Ube2r2, Manf, Mgst1, Cltc, Cyp51, Cyp7a1,
Asgr1, Mtch2, Gabarap, Papolb, Pacc1, Unc50, Nnt, Rpsa, Tm4sf4, Slc10a1, Plau, Nme2, Tram1, Pdia4

Down-regulated or lower (311):
Abcc2, Abcc6, Abhd2, Abi1, Acaa1b, Acaa2, Acadl, Acadm, Acads, Acadvl, Acat1, Acly, Acox1, Acsl1, Acta2, Acy1, Adamts1, Adh1c, Adi1, Adipor2, Adora3, Ahcy, Akr1a1, Akr1c14, Akr1d1,
Akr7a3, Alad, Alas2, Aldh3a2, Amacr, Anpep, Aox1, Apoa1, Apoc1, Apoe, Araf, Atf3, Atp5f1d, Atp5mc1, Atp5mc2, Atp5mc3, Atp5po, Avpr1a, Azgp1, Baat, Babam2, Bag3, Bkgd, Bri3, Bsg,
Btg2, C2, C4bpa, C4bpb, C5l1, Ca3, Calm2, Cbs, Ccdc126, Ccl6, Cd63, Cd74, Cebpa, Ces1c, CES5, Chac1, Chst10, Cisd1, Clec4f, Cmbl, Col4a1, Comt, Cox5a, Cpq, Crem,
Crot, Csad, Csrp1, Ctsc, Cxcl12, Cxcl9, Cycs, Cyp1a2, Cyp2c11, Cyp2e1, Cyp3a18, Cyp3a23-3a1, Cyp4f6, Ddc, Ddhd1, Dgat2, Dio1, Dnase1l3, Dohh, Ebpl, Eci3, Eef2, Ei24, Eif5, Enpp2,
Ephx1, Ephx2, Ethe1, Fabp1, Fads1, Fads2, Fasn, Fcna, Fgb, Fmo1, Fos, G0s2, G6pc1, Gadd45a, Gamt, Gbe1, Gch1, Gck, Gckr, Gclc, Gclm, Gdf15, Gjb1, Glod5, Glul,
Grhpr, Gsta2, Gstm1, Gstt3, Hadh, Hadhb, Hal, Hao2, Hectd1, Hhex, Hmga2, Hmgcr, Hmgcs1, Hprt1, Hsd17b2, Hsd3b7, Hspa8, Hspb8, Hspe1, Iah1, Ibsp, Idi1, Ier2, Il1a, Insig2,
Isca2, Jun, Junb, Klf6, Pnp, Kynu, Lactb2, Lamp2, Ldha, Ldhal1, Lipc, LOC100910973, LOC120101643, LOC685548, Maob, Map2k5, Mdh2, Me1, Mgat1, Mpc1, Mrps23, Mrps5, Mrps7, Msmo1, Msrb1,
Mvd, Napa, Ncln, Ndufv2, Nfe2l2, Ninj1, Nit1, Nlgn2, Nr1h3, Nr1h4, Nrep, Nsdhl, Nubp1, Oaf, Osgin1, Otc, Pdk4, Pecr, Pgap6, Pgk1, Pgrmc1, Phb2, Pigr, Pklr, Plbd2,
Plekhb1, Plg, Plk2, Pole4, Popdc2, Ppa1, Prdx1, Proc, Prodh2, Prph, Psma1, Psma4, Psma5, Psma6, Psmb3, Psmb4, Psmb7, Psmc2, Psmc4, Psmd2, Psmd4, Psme1, Ptgr1, Pts, Pttg1ip,
Rab11a, Rack1, Raly, Ran, Rarres2, Rbp1, Rdh16, Retsat, RGD1564906, RGD1565157, Rpl10, Rpl10a, Rpl12, Rpl39, Rps15, Rps17, Rps6, RT1-Da, Samm50, Sccpdh, Scp2, Sdhb, Selenow, Sephs2, Serf2,
Serpina3c, Serpina3m, Sert1, Shmt2, Sigmar1, Slc16a1, Slc19a2, Slc22a1, Slc22a18, Slc22a7, Slc25a10, Slc25a25, Slc25a3, Slc25a30, Slc27a2, Slc38a2, Slc6a13, Slco1a1, Smad5, Smim7, Snrnp25, Snw1, Sparc, Stac3, Stmn1,
Suclg1, SULT1C1, Sult2a1, Sumo3, Tagln2, Taldo1, Tardbp, Tars1, Tcp1, Tfrc, Tle5, Tln2, Tmem14c, Tmem256, Tmem53, Tmub1, Tnfrsf9, Trap1, Trir, Tsc22d1, Tsku, Tst, Tuba1b, Tubb4b, Ube2g2,
Ubqln1, Ugt2b15, Upb1, Uqcrc2, Vdac2, Vps29, Wbp2, Yipf1, Zfp36, Zfp36l1, Znrf1

Gene set: Cyclosporin A-350 mg/kg in Corn Oil-Rat-Liver-3d
